# 24hr aspirin

Organism: Rattus norvegicus
Source: Enrichr library TG GATES 2020
Set type: genes differentially expressed in rat or human cells and tissues after a compound
Resource: https://toxico.nibiohn.go.jp/english/

Genes (1098):
Afmid, LOC501038, Rab38, Ankrd9, Cd82, Slc2a5, Rad51b, Gas5, Cdk14, Otub2, Rpa1, Tp53i13, Slc43a1, Morc3, Slc25a20, Nox4, Gucy1b2, Camk2a, Lrrfip1, Ralgapa1, Wasl, Slc43a2, Fpgs, Sox4, Acot1,
Ephx2, Aig1, Htra1, Hnrnpa2b1, Tmem106b, Lss, Bcl2l2, Ech1, Zfand2a, Cpt1b, Zbtb40, Nol8, Ptgr1, Yrdc, Sorbs1, Bkgd, Dpm1, Cyp51, Hspb1, Cyp7a1, Preb, Alg11, Extl1, C1h19orf33, Rnps1,
Acss2, Lrrc32, Gck, Timm8a1, Rnf113a2, Crem, Tagln2, Acsl4, Trim24, Tsc22d1, Lrrc8d, Aco1, Rig1, Inhba, Pdk1, Sec16b, Inhbe, Rab17, Mkrn1, Cited2, Tkfc, Sat2, Tacc3, Papola, Lrrn4,
Dut, Zfp36l2, Sestd1, Mtmr4, Srsf1, Hey1, Txnip, Mims2, Adcy10, Mbd2, LOC102546992, Cyp26b1, Npas2, Sclt1, Ect2, Asl, Bckdk, Cdc50b, Hsd11b2, Slc16a7, Slc22a8, Mageh1, Arhgef19, Spc25, Abcc2,
Pmf1, Paqr9, Mif, Zwint, Atg2a, Dst, Nat8f4, Slc30a1, Daam1, Znhit1, Eipr1, Akr1c3, Ssr2, Sertad3, Elovl6, Nop53, Orc3, Map3k12, Ca1, Slc40a1, Pde8a, Zfc3h1, Aldh1b1, Pla2g15, Lims2, Gins4,
Idi1, Ddx19b, Cacybp, Slc38a2, Slc1a2, Gbe1, Siae, Pdcd6ip, Nfia, Zfp869, Acot12, Edil3, Hnrnpa3, Eif4b, Cbfb, Flna, Mfn1, Nuf2, Scly, Hadha, Lrrc40, Nceh1, Rbfa, Tomm70, Lrat,
Prkab1, Mrps33, Hmgcs1, Slc35a5, Sdad1, S1pr1, Abhd1, Slc27a5, Zbtb5, Tcf19, Cotl1, Adgrv1, Uxs1, Eif1b, Ppp3r1, Cyp3a9, Eif4ebp2, Rapgef4, Ppdpf, Riox1, Abcd1, Ddc, Cdadc1, Ctsc, Pcsk9,
Cenpv, Dynlt3, Kifc1, Smim1, Decr2, Brix1, Arhgap11a, Comtd1, Fabp7, Slain2, Afp, Opn3, Asxl2, Cyp4f6, Myd88, Tmem14c, Foxa3, Rbpms, Abhd13, Mettl9, Uspl1, Shmt2, Gabarapl1, Epha2, Lpl,
Ltbp4, Crat, LOC102550824, Ppp1r3b, Mex3d, Ube2l6, Polr1f, Cmbl, Zfp292, Psmb9, Avpi1, Usp2, Plgrkt, Acad11, Zfp385a, Fxr1, Fgr, Tdp1, Stx18, Pdk2, Sh3glb1, Pyroxd2, Por, Sesn1, Poc5,
Pla2g12a, Fmo5, Sult2b1, Lox, Pip4p2, Hspb8, Ppm1l, Xk, Dpys, Nsdhl, Abcb1a, Tubb5, Knstrn, Stat3, Idua, Castor2, Ftsj3, Ermp1, Nsa2, Cdip1, Ube2c, Tsc22d2, Paqr8, Fkbp5, Fabp5,
Dstl1, Rnf151, Cblb, Mef2d, LOC102552369, Cyp4f1, Zfp496, Clmb, Mdfic, Serpinh1, Xiap, Atp8b4, Pde4dip, Erp29, Prxl2a, Cdyl, LOC100912002, Paxip1, Clec14a, Flcn, Acly, Tap2, Snrpa, Rnf141, Snapc3,
Ablim1, Stac3, Zrsr2-ps1, Ldhd, Lrp2, Prcd, Cdk12, Panx1, Isg15, Mknk2, Adamts7, Mmachc, Whamm, Slc16a13, Pklr, Gadd45b, Slc25a1, Slc23a2, Ift27, Clcn5, Them4, Mat2a, Acvr1c, Maob, Qpct,
Srxn1, Ppia, Timm10b, Eci3, Hdc, Slc25a33, Reck, Imp3, Hsd17b4, Polr1d, Ptgs1, Pabpc4, Gpr146, Ankh, Thnsl2, Sin3b, Mvk, Colq, Cabcoco1, Kif20a, Plin5, Tmem9, Adora2a, Ipo5, Dcun1d2,
Tef, Ctsl, Ppfibp2, Sall1, Spon2, Tcea3, F5, Rnf138, Letm1, Ift122, Chordc1, Xdh, Ppm1k, Alad, Setd4, Plxnb1, Fam117a, Tfcp2, Gstk1, Cenpf, Dhcr7, Zranb2, Zfp275, Nfkbib, Sephs1,
Ndc1, Arhgap42, Zkscan5, Inmt, Ubxn2a, Spsb1, N4bp2l1, Ankrd28, INF2Q, Sorl1, Tor3a, Ube2g2, Irs3, Pla1a, LOC102552343, Dtd1, Pkp2, Lancl1, Mlec, Stat5b, Tnpo1, Ptprf, Kctd20, Sec61b, Aurkb,
Hspa1a, Tat, Hibch, Ghitm, Fdx2, Fdft1, Lima1, Mettl22, Prelid2, Pld1, Acaca, Fkbpl, Aadac, Kdm5c, Clec2l, Cks2, Nploc4, Aldh1a3, Amigo1, LOC102549726, Agxt, Dnajb1, Cd320, Wdr13, Acot4,
Fnbp4, Rilpl2, Wdr43, Slc9d1, LOC100912167, Cldn10, Hectd2, Tmem258, Eri2, Bbs2, Xtbd1, Adipor2, Nap1l1, Zdhhc23, S100a11, GM14744, Chn2, Nectin2, Pink1, Pigp, Rbms1, Igfals, Rfc3, Vwa8, Plk1,
C2h4orf46, Mdp1, Klf3, H6pd, Gstt1, Epb41l1, Gng10, Il6st, Atp11a, Itgb3bp, Aspm, Tmem263, Atp2b2, Siah1, Aldh1a1, Ppp2r1b, Ldlr, Pitpnc1, Pald1, Dhrs1, Zfas1, LOC100912449, Coa5, Hars2, Veph1,
Pnpla3, Sltm, Ptpn21, Rtn4rl1, Crot, Sectm1b, Tbc1d31, Mcrip2, Rab30, Lmnb1, LOC100909928, Cib2, Creb3l3, Prps2, Nup58, Pclaf, Bphl, Tspan6, Pxylp1, Riox2, Srpra, Zfp874b, Cmtm6, Sdc1, Utp14a,
Eif3h, Ndufaf7, Ddx39b, Ostn, Slc45a3, Hao2, Cdkn2c, Nbn, Tle1, Nim1k, Myl9, Ly6e, Phf23, Heatr4, Eva1c, Pbk, Cyp17a1, Pim3, Uba7, Cxcl1, Chmp4c, Tmem218, Anp32a, Sack1d, Inpp4a,
Fmo2, Dab2, Rcan1, Smtn, Nr3c1, Cyp27a1, Myo5b, Zfp639, Vegfb, Cpne8, Rnf144a, Parp9, Fbxo21, Cdkn3, Ubac1, Pmvk, Pmepa1, Trim5, Sun2, Ppard, Psmb8, Macir, LOC100910973, Ccna2, Kif21a,
Acot3, C8h15orf61, Kif11, Pggt1b, Tmsb4x, Myo1b, Igfbp1, Smim26, Tinf2, Bmf, Atosa, Bzw2, Znhit3, Sgms1, Ndufaf4, Tgoln2, Cenpl, Manba, Cyfip2, Etnk1, Zfp622, Hsp90ab1, Sdr42e1, Impact, Siah2,
Stard5, Lysmd2, Pcbp2, C2cd2, Pex11a, Mbnl2, Pelo, Stambpl1, Il1r1, Acer2, Ndst1, Nme1, Gulo, Gtpbp4, Ccdc117, Rin2, Lamtor3, Lbp, Ehhadh, Naa30, Tada1, Ggct, L3mbtl3, LOC100911806, Dtx3l, Slc20a2,
Cyp26a1, Tatdn2, Arl4a, Inpp5b, Tcirg1, Aldh1l2, Akap8l, Grb10, Cyp8b1, Tfe3, Cyp4f4, Irs2, Decr1, Lztfl1, Tkt, Slc6a6, Il18bp, Gcgr, Tomm20, Meis1, Timm9, Abca8a, Cisd2, Slc41a3, Ghrl,
Ccnb2, Dpy19l3, Tbx3, Ctdspl, Acot2, C11h21orf91, Zfp266, Otud1, Adcy4, Klhl21, Cnppd1, Luc7l3, Fam149a, Mllt1, Cdca8, Emp3, Tnfsf13, Gstp3, Hspa4l, Gckr, Hes6, Gprc5c, Nherf1, Prc1, P2ry2,
Aurka, Slc3a2, Atp5if1, Elf2, Tm9sf3, Acsm3, Myorg, Map7d1, Sigmar1, Acsl3, Gpm6a, Pygl, Acacb, Cdk1, Sod3, Dcn, Arhgef28, Nadsyn1, Rab7a, Mllt6, Sin3a, Pdxp, Lsm10, Elovl5, Mgat4b,
Pank1, Slc16a10, Smc4, Pak1ip1, Stard4, Spc24, Gmps, Sgf29, N4bp1, Aifm2, Mapk9, Neu2, Top2a, Sardh, Eif4ebp3, Znrf1, Pigy, Sebox, Igfbp2, Kdm2b, Abtb3, Spink1, Nr1i3, Edem1, Tbpl1,
Acbd6, Lypla1, Faxdc2, Deptor, Slc44a1, Cyp39a1, Acot7, Ppcs, RT1-S3, Mgam, Slc10a2, Wrnip1, C12h12orf43, Pold3, Sirt5, Lrp5, Cpt1a, Esco2, Fggy, Ackr4, Fdps, Epb41, Nxf1, Fastkd3, Dsc2,
Cryl1, Akap8, Ssr1, Ccpg1, Bnip3, Ints1, Cimap1b, Dnajc9, Slc25a32, Slc25a23, Hadhb, Nob1, Kif22, Zscan12, Slc27a2, Anxa2, Klf9, Igtp, Slc17a4, Ets2, Pgrmc2, Zwilch, Ube2t, Trib3, Echdc1,
RGD1559600, Ift57, METTL7A1, Ca14, Asns, Hexim1, Selenos, Pnpla8, Pabpn1, C5l1, Sds, Cdk2, Smim24, E2f5, Abcc8, Angptl4, Thrsp, Fndc4, LOC102547113, Zdhhc17, Cebpz, Sec22b, Peli2, Slx1b, Alkbh1,
Fgf1, Pla2g4a, Glt1d1, Vmac, Fxyd6, LOC102546784, Serpina6, Hacl1, Ube4b, Cdca3, Spsb4, Rtn4rl2, Gmfb, Ston2, Lepr, Sh3bgrl2, Msmo1, Emp1, Tbl1x, Tubb2a, Taf4b, Phtf1, Tfrc, Cyp2j4, Erp44,
Fam98c, Slc1a4, Bbox1, Ikzf5, Dcaf6, Slc13a4, Mthfr, Ccnd2, Acadvl, Pus3, Chlsn, Nusap1, Eif1a, Ca3, Atp1b1, Tfr2, Kti12, Psat1, Mllt10, Tmcc3, Emc9, Scfd1, Mfsd11, Foxo1, Arrdc3,
Mki67, Cenpq, Rfc4, Rdh11, Cpt2, Hsph1, Cars2, Abcg8, Tbc1d15, Mplkip, Ppp2r2d, Timm29, Cptp, Lurap1l, Gadd45a, Ago2, Mrpl1, Parp14, Enc1, Poteml2, Vps37a, Arhgef3, Slc46a1, Pptc7, Rbm38,
GM11575, R3hdm2, C2cd5, Hexb, Prkaca, Usp3, Got1, Tns2, Ifi27l2a, Ube2d1, Shkbp1, Sgpl1, Dcakd, Slc25a42, Rrm1, LOC100912606, Gcdh, Pls1, Haus4, Abcc9, Slc12a2, Cdca2, Slc2a2, Iqgap3, Acat2,
Casp7, Sik2, Popdc2, Vnn1, Yipf1, Rab29, Csrp1, Rarres1, Rarb, Amot, Ddx21, Ifi44l, Krt23, Chuk, Fbxo5, Abhd2, Lclat1, Pex39, Coq8a, Sik3, Ttpal, Gzma, Mfsd2a, Islr, Fabp2,
Rcbtb2, Ifgga2l1, Mertk, Vrk1, KIS2, Luc7l1, Hrk, Steap3, Flvcr2, Lcmt1, Smyd2, Pabpc1l2a, Azin2, Copg1, Foxn2, Nrbp2, Coq10a, Zfp655, Hmgcl, Cobll1, Aco2, Pdk4, Cgn, Rhof, Nt5e,
Ankrd44, Polh, Slc17a3, Kctd2, Sox18, Pxmp4, Ccno, Tom1l2, Hltf, Cped1, Racgap1, Dtymk, Pgpep1, Acyp1, Rad17, Ubl4a, Shcbp1, Mnd1, Tk1, Aldh5a1, Ca7, Tubb6, Bub1, Itga6, Mlycd,
Cyp2t1, Bcl10, Irf7, Tln2, Coro1c, Akap1, Junb, Dnajc21, Shld2, Abcb9, Fads1, Hfe, Khdc4, Tmem38b, Aqp8, Vcpip1, Larp1b, Plpp2, Rnaseh2a, P2rx7, Cxcl12, Kdm8, Fam222a, Sub1, Pde4b,
Adamts9, Vkorc1, Ddhd1, Acat1, Dlgap5, Zfp598, Gpt, Cenpk, Msra, Cipc, Pspc1, Abca8, Slc22a5, Arhgef26, Ripply1, Ube2e1, Msn, Slc49a4, Cmya5, Spmip11, Cyp4a1, Pcgf6, Nfx1, Tmem86a, Eci1,
Gaa, Slc4a4, Cidea, Upf3b, Nans, Dock9, Eci2, Apol7a, Pmm1, Afg1l, Tmem64, Hdhd3, Rab32, Hamp, Hnrnpu, Cyp4a3, Cdc20, Map4k4, Ankrd37, Gbp7, LOC102550246, Stk24, Polg2, Git2, Hectd1,
Pdzd11, Azin1, Impa2, Nudt4, Slc13a3, Zfand5, Gtf2h1, Ntan1, Sbno2, Utp3, Anxa7, Scn1b, Khk, Scd, Nr1d2, Fgl1, Ephx1, Hsdl2, Lap3, Exosc5, Vsig10, Ggh, Fads2, Ttc8, Nkiras1,
Gprasp3, Gnl3, Dhx40, Krt10, Cyp2f4, Zfp568, Zbtb35, Glyatl2, Hyou1, Ccnd1, Pctp, Acaa2, Kif20b, Scarb2, Tmed5, Nrep, Fnip1, Me1, Pprc1, Slc35b4, Rangrf, Nfkbiz, Ipo11, Rpn1, Usp18,
Yaf2, Abhd15, Fasn, Mpc2, Tap1, Tmem131, Snx10, Abcd3, Ahcyl2, Mt2, Nr2c1, AMD2, Mid1ip1, Akap13, Sec61a1, Zbtb39, Kdm6b, Bdh1, Mcm6, Slc28a2, Cnpl, Il33, Pdcd4, Rabggtb, Dhdds,
Hdip1, Wsb1, Ccnb1, Srrm2, Depdc1, Capg, Tmem97, Ablim3, Pttg1, Hmmr, GM4961, Klf15, Klf11, Cd163, Txnrd1, Ska1, Ethe1, Gde1, Ppan, Washc4, Adss1
